Gene list: Polya-Sequencing Imr-32 Thz531 Dmso GSE113312 1
Species: Homo sapiens
Database: Enrichr library RNAseq Automatic GEO Signatures Human
Study: GSE113312
Set type: genes differentially expressed between conditions of a GEO RNA-seq study

Up-regulated or higher (250):
OSBPL7, TOB1, ARGLU1, DMXL1, SPOCK3, LY6G5C, PNKP, CLDN14, VWA8, SLC71A3P, AC026248.1, NAF1, CPNE7, NMD3, VEGFA, CCDC83, RP11-102M11.1, SEMA5A, BNIP3L, PDIA2, WTAP, CH17-5A7.1, RP11-163E9.1, CBX4, ITPR3,
KLF10, PTPRS, LIX1, MAGED4, FGFR1OP2, ARRDC1, SRCAP, CCDC144NL, RRAGB, RHPN1, ANKRD10, CIMAP1B, PROK2, EXOC2, PML, RAB11FIP1, NDRG1, EPS15L1, ATG16L2, G3BP2, SCX, PDXP, NDRG4, DENND1A, LGALS17A,
ATF3, RSRP1, FOS, RP11-402K9.1, SLC26A10P, TTLL5, TTC39C, AC004076.7, HSF4, RASD1, PRPF40B, VAMP1, NKAPP1, RSL24D1, TTI2, ENC1, HECTD2, CCDC57, ANTXR1, TRAPPC10, ID4, RHEX, DIPK1B, ADAM9, MAPRE1,
AOPEP, EXPH5, FGF22, RNF223, MYO15B, BTG1, RPS20P22, RGS11, ABHD17A, MSI2, SUPT5H, FOXO1, SLED1, NXN, SIK1, MMS22L, TAF5L, MAP3K8, MAPK12, LIPH, WFDC12, SPRY4, PNPLA7, RAB33B, ATP1B1,
UBE2Q2P16, SPECC1, FOXC1, PLPP2, TSTD1, DGCR8, TMEM123, KCNE1, TAF9, KIF19, PCDH8, HES6, TCL1A, FNDC5, ASIC3, ASPSCR1, CTD-2666L21.1, CD3G, GPR173, NXF1, ST8SIA5, PNMA6A, ID1, PMS1, SEC31B,
PGAP1, NPEPL1, SUPV3L1, OAT, SPNS1, ADAMTS17, KCNH7, FTCD, ZAR1, TMC5, ARL4C, BRI3BPP1, ZNF880, ZFP36, RP11-228M15.1, H1-0, CPSF6, PTPRK, CDCA7, BOLA2P2, JUNB, GADD45G, CORO6, C11orf96, ASIC4,
PCCA, PANX1, MAFB, RYKP1, ABHD5, AP000866.1, RP11-22B23.1, TEN1, DDIT4, EID3, AC007899.3, CH17-258A22.4, DIPK2A, PAPOLB, S100A1, AC138969.4, CYP4B1, TSKU, LENG9, SMAD7, CCN1, HGS, ZBED10P, LRRC4, SLC75A1,
FIG4, ZNF580, SHC2, ACACA, ATXN2L, EIF3B, DUSP6, NBEAL2, SOCS5, BCKDHA, PTP4A2, RNF182, CTNNB1, PTGIS, IGHM, NECTIN3, HMGB1P21, BRD4, BMS1P22, RELL2, CNN3, SUCLA2, ALPK1, B4GALNT4, ITGA4,
SETDB1, OLFML1, CSPG4P12, KLHDC4, SERTAD1, SLC2A10, TFDP1, CNBP, CDHR3, IER2, TNFRSF6B, COL10A1, KMT2D, ZNF608, COL7A1, COL15A1, HERC2P8, CLCN7, CACNA1H, ITGA2B, METAP2, SULT4A1, NRN1L, SCNN1D, LILRA2,
NBPF1, EIF4G3, RBM15, H3-3B, TNFRSF13C, FCRLA, SIN3A, CHRNA1, PCED1A, AMH, ZNF703, EGR1, COG3, CACNA2D2, U47924.6, AC255093.2, FBXW4P1, MBL1P, RP4-800G7.2, HERC2P5, ARHGAP19-SLIT1, HES1, GALNT2, PAQR6, SDC2

Down-regulated or lower (250):
ZNF791, SCGB2B2, ZNF431, ALMS1P1, KICS2, HPS6, NAPRT, BANP, TRIP11, DCLK3, NKIRAS1, MTF1, MOB3C, HEXIM2, DSTYK, LYST, COQ8B, TRIM39, DISP1, METTL15, BORCS6, HMGB1P35, EYA3, CSPG4, HTR1E,
HSPA5, ZNF232, ZNF623, IRF2, ZNHIT2, OXSM, CISH, C19orf44, ZCCHC2, LCA5, CASP8AP2, FRAT2, LDHC, FAM81B, CCDC77, SIRT4, TAS2R4, TERB2, MLLT10P1, ERCC4, DDX28, KCTD1, GNB3, ZNF264, ZKSCAN3,
FBXO43, RP11-1305N21.3, WDR53, LIN28B, CLOCK, BBS12, ZNF174, MAK, LTO1, RNF217, ZNF610, TMEM39B, PRICKLE1, DNAJA3, PPFIBP2, ZNF141, ARRB2, PAPPA, RGS17, ZNF175, ZNF577, TAS2R12P, ZSWIM1, SCUBE3, ANKRD26,
ZNF583, RP3-403A15.5, SYNRG, ZNF557, SLC13A4, RP11-848G14.2, ZNF691, C1orf74, ZSWIM3, PWWP2B, LMCD1, TAL1, HDAC4, ABHD18, PANK1, ARID4A, PLSCR4, METTL18, MAST4, ZNF550, GID4, ZNF543, ZBTB38, KIFC3, PARS2,
ARL13B, ZNF286B, ETV5, LRFN2, TSC22D2, TRPM6, ZBED5, SDK2, SLC22A5, PRELID3A, AP5B1, CD302, ZBTB46, MYO5B, MAP3K5, FLRT3, BRD1, TMEM265, XYLT2, ZNF627, TMEM245, KLHL26, RASA2, RP11-266L9.4, CENPQ,
ZFP14, SLC33A1, PTP4A1P6, P2RY13, SLC16A9, TMEM266, ZNF250, DDI2, TLR3, RP11-392P7.1, ZNF132, HSPD1P11, WBP4, ATOH8, SOBP, TRIM13, ZNF200, CBX7, AC005517.3, TRMT5, KLHL28, BSN, AC005086.2, MED9, UBN2,
ZNF607, TUBD1, ARMC7, ZNF763, RIBC2, HSD17B1, SLCO5A1, ZNF367, REXO4, ZRSR2P1, PTH1R, RNF111, GIN1, NPAT, RP1-99E18.2, PEX12, BCL11A, ARID3A, TRIM4, IFFO1, PCLO, MTUS2, SP4, CSRNP3, MYB,
CHRNA10, GATAD1, CCNF, ZSCAN29, NLRP2, ZNF747, CDKN2AIP, ACACB, BCDIN3D, ZNF696, NAIF1, ZNF646, TOB2, LDLR, NRK, HOMEZ, MTRFR, NRG4, FKBPL, ZBTB4, ZNF572, TRMT13, C6orf47, RPUSD2, B3GALT2,
ANKRD19P, MGAT2, PPP1R10, TEF, ZBED8, TIMM21, PUS1, GEMIN6, FOXJ2, ZNF823, PLXNC1, THAP10, FAM43B, NME9, ASTE1, FADD, E2F8, ZNF547, KCTD8, LXN, DDIT3, ZNF85, TMEM106B, GPANK1, PRR4,
KCNK10, PRDM15, DNASE1L3, ZBTB7A, CCDC142, SEC22A, DNAJC16, RPL34P6, MOSMO, CHORDC1, UCP3, FIGN, ZNF613, SMG8, FANCF, CBX6, MARCHF9, STOX2, THSD7A, BORA, C1orf226, PPAN, RAD52, MAMSTR, KCNJ8
